ATAD1
Homo sapiens, Harmonizome dataset CM4AI KOLF21J CRISPRi Gene Perturbation Atlas

ATPase family, AAA domain containing 1.  (NCBI Entrez Gene Database, 84896)

Set type: gene perturbation
Association: gene-gene perturbation associations by differential expression of gene A following perturbation of gene B
Measurement: gene expression by RNA-seq

Increased expression (228):
TUBA3E, VWA5B2, GPR55, GPR52, SLC26A9, PI16, GNLY, NANOS2, CASP5, C8orf48, CDH6, MAP3K7CL, ZNF436, IZUMO4, CD300E, MEP1A, PIGB, SIX3, TXLNB, LRRD1, CHADL, SGPP2, OR2AG2, SLC28A2, LGI1,
MUC22, CRYGB, PRDM13, SPAG8, PMCH, GPT, TWIST1, MS4A18, EDDM3A, SULT1A4, ASB10, FNDC7, ADH1A, ASPA, GYPB, SP7, SLC39A2, ANKRD34A, OR5A1, TRIM60, SPMIP10, TAFA3, PLPP4, CCN4, DNAI7,
HTD2, PTH1R, GPR35, OR9H1, HTRA4, CCDC190, ALKAL1, DRC5, LY6S, CPNE8-AS1, SPAAR, LY6L, ARMH2, PPDPFL, TMEM270, GARIN1A, DUSP8, KRT80, GOLGA7B, CXCL16, MSX2, CATSPER1, LDHAL6A, MEOX1, THPO,
OR6C1, OR7C1, PRR4, GSC, FIMP1, IFIT1B, ASB5, BDKRB1, CSAG3, NPIPB8, PGA5, GTSF1, SAA4, CHRD, ESAM, CYP1A2, DHH, C2orf66, PKDREJ, CLEC4M, MAB21L3, WNT7A, LMOD2, OR9A4, ARR3,
KCNS1, APOB, TFAP2E, CCDC154, LRRC46, NOG, KCNA6, CTAGE15, RSPH10B2, P2RX3, ZNF596, KLK4, C4B, WNT10B, OPALIN, ADAM18, CXorf58, GCNT3, HLA-DQB2, UPK1B, CITED1, POU4F1, CYP2D6, CEL, ITGB3,
AGAP2, XIRP2, PENK, CTSF, DND1, LHX5, PHACTR3, ONECUT3, FOXP3, GALNT5, MMP12, TECRL, AMER3, RTN4RL1, ANGPTL3, GH2, TAS2R46, ANXA8, NPAS4, LRRC74A, CD8B, HTR4, NLRP6, MROH2A, CMPK2,
ACKR2, ANKRD62, ZC3H11B, RBP4, EGFLAM, H2BC8, COL7A1, S100A4, RBM17, SERPINF2, TBC1D9, RAD18, OXSM, TGM1, PES1, LOC124904542, ENTPD6, XAB2, IL1RAP, NCOA7, GANC, SIAH3, FAM209B, SPACDR, IL32,
GSG1, CIMAP2, ABCA9, CER1, KLHL31, ASB14, ADTRP, PDE6C, FEZ1, HMCN1, NR4A2, NUDT5, SRSF4, TMTC4, ZC3HAV1, STRIT1, ARHGAP18, EFCAB6, DPP7, NOPCHAP1, NPTN, RELB, RAG1, WDR93, OAS3,
CUZD1, NCLN, NEK11, GRHL3, ASB1, SMPD3, NPIPB5, RASA2, FAM171A1, ATAD5, IER2, HNRNPH3, TMC6, FSTL5, BCAR1, DPYSL3, CDH24, ZNF689, RTCB, SYAP1, ARL8A, ENPEP, LIMA1, CCDC30, B3GAT3,
IFITM1, EDA, ADGRG6

Decreased expression (96):
- ACRBP (acrosin binding protein)
- ECE2 (endothelin converting enzyme 2)
- LBHD1 (LBH domain containing 1)
- SLC22A14 (solute carrier family 22 member 14)
- DPRX (divergent-paired related homeobox)
- SPOCK2 (SPARC (osteonectin), cwcv and kazal like domains proteoglycan 2)
- PARP3 (poly(ADP-ribose) polymerase family member 3)
- DIABLO (diablo IAP-binding mitochondrial protein)
- SERPIND1 (serpin family D member 1)
- LPAR5 (lysophosphatidic acid receptor 5)
- DPEP2 (dipeptidase 2)
- GALR3 (galanin receptor 3)
- FGF4 (fibroblast growth factor 4)
- MUC20 (mucin 20, cell surface associated)
- CHRNA10 (cholinergic receptor nicotinic alpha 10 subunit)
- CBX3 (chromobox 3)
- CATSPER3 (cation channel sperm associated 3)
- FAM131C (family with sequence similarity 131 member C)
- CFAP141 (cilia and flagella associated protein 141)
- LOC114841035 (uncharacterized LOC114841035)
- CYP26B1 (cytochrome P450 family 26 subfamily B member 1)
- TP63 (tumor protein p63)
- CBLN3 (cerebellin 3 precursor)
- TLR7 (toll like receptor 7)
- C19orf85 (chromosome 19 open reading frame 85)
- XK (X-linked Kx blood group antigen, Kell and VPS13A binding protein)
- GPR62 (G protein-coupled receptor 62)
- DNAI2 (dynein axonemal intermediate chain 2)
- PKHD1 (PKHD1 ciliary IPT domain containing fibrocystin/polyductin)
- ZNF487 (zinc finger protein 487)
- CORO1A (coronin 1A)
- HPD (4-hydroxyphenylpyruvate dioxygenase)
- THOC1 (THO complex subunit 1)
- GPR176 (G protein-coupled receptor 176)
- TTI2 (TELO2 interacting protein 2)
- ELAC2 (elaC ribonuclease Z 2)
- HYAL1 (hyaluronidase 1)
- ATAD1 (ATPase family AAA domain containing 1)
- RABAC1 (Rab acceptor 1)
- CEP19 (centrosomal protein 19)
- PCDHB4 (protocadherin beta 4)
- FBLN5 (fibulin 5)
- SLC26A3 (solute carrier family 26 member 3)
- BTBD18 (BTB domain containing 18)
- HGF (hepatocyte growth factor)
- MACF1 (microtubule actin crosslinking factor 1)
- RASGRF2 (Ras protein specific guanine nucleotide releasing factor 2)
- NUDT22 (nudix hydrolase 22)
- KLHL28 (kelch like family member 28)
- OTX2 (orthodenticle homeobox 2)
- C2 (complement C2)
- ABCB1 (ATP binding cassette subfamily B member 1)
- KLHL9 (kelch like family member 9)
- EPS15 (epidermal growth factor receptor pathway substrate 15)
- POLR2A (RNA polymerase II subunit A)
- CLDN19 (claudin 19)
- TAP2 (transporter 2, ATP binding cassette subfamily B member)
- HCLS1 (hematopoietic cell-specific Lyn substrate 1)
- SCARF2 (scavenger receptor class F member 2)
- CD200R1 (CD200 receptor 1)
- KLHDC8A (kelch domain containing 8A)
- ADRA1D (adrenoceptor alpha 1D)
- CFAP53 (cilia and flagella associated protein 53)
- WNK4 (WNK lysine deficient protein kinase 4)
- WDHD1 (WD repeat and HMG-box DNA binding protein 1)
- PFN2 (profilin 2)
- ACTN1 (actinin alpha 1)
- SPIRE2 (spire type actin nucleation factor 2)
- RPS6KA4 (ribosomal protein S6 kinase A4)
- METAP2 (methionyl aminopeptidase 2)
- ADGRB1 (adhesion G protein-coupled receptor B1)
- HLCS (holocarboxylase synthetase)
- LYPD6 (LY6/PLAUR domain containing 6)
- MCM6 (minichromosome maintenance complex component 6)
- SETBP1 (SET binding protein 1)
- FAM162A (family with sequence similarity 162 member A)
- FBXW7 (F-box and WD repeat domain containing 7)
- GTPBP8 (GTP binding protein 8)
- PREX2 (phosphatidylinositol-3,4,5-trisphosphate dependent Rac exchange factor 2)
- EVA1C (eva-1 homolog C)
- PTPN1 (protein tyrosine phosphatase non-receptor type 1)
- CCDC18 (coiled-coil domain containing 18)
- HAPLN4 (hyaluronan and proteoglycan link protein 4)
- EAF1 (ELL associated factor 1)
- ZNF525 (zinc finger protein 525)
- ARHGEF18 (Rho/Rac guanine nucleotide exchange factor 18)
- MCTP2 (multiple C2 and transmembrane domain containing 2)
- IFNGR1 (interferon gamma receptor 1)
- EIF2AK4 (eukaryotic translation initiation factor 2 alpha kinase 4)
- GRIP2 (glutamate receptor interacting protein 2)
- METTL13 (methyltransferase 13, eEF1A N-terminus and K55)
- SEC11C (SEC11 homolog C, signal peptidase complex subunit)
- HAVCR2 (hepatitis A virus cellular receptor 2)
- KLF6 (KLF transcription factor 6)
- RNF31 (ring finger protein 31)
- ZNF66 (zinc finger protein 66)
